myricetin-1334
Homo sapiens, Harmonizome dataset CMAP Signatures of Differentially Expressed Genes for Small Molecules

Set type: small molecule perturbation
Association: gene-small molecule associations by differential expression of gene following small molecule perturbation
Measurement: gene expression by microarray

Increased expression (100):
GSPT1, CSNK1E, GCLM, DDX3X, BTG2, KYNU, MAPKAPK2, PAPSS2, BIRC3, LMAN1, CHML, PFKFB4, TRIB2, IFIT2, ITCH, SNX16, ATG3, CWF19L1, IFI6, TFEC, PIR, ABHD5, TAF15, TIMM50, ELOB,
PLOD2, SPP1, HTATIP2, SLC7A11, CES3, TUBB2A, IFIT1, NR4A1, PLK4, G6PD, CXCL2, DUSP1, GSR, ZNF614, ABHD6, CACTIN, ZNF254, DNMBP, TNFAIP2, PPARD, DNAJB4, FTH1, NQO1, REST, CXCL8,
FAM3A, NFKBIE, SLC39A7, SPATA2L, BAMBI, PRKCI, ICAM1, SNX2, FCAR, CREM, TXNRD1, EPHX1, CASP3, PTPN11, RNGTT, GK3, BPNT2, DUSP4, PIP5K1A, IKZF5, ASF1A, GABARAPL1, RIT1, MIR22HG, SPTAN1,
TNFAIP6, ME1, KAT8, ZNF10, ARG1, NT5E, SLC35F6, ARFGEF2, PPP1R15A, PHLDA1, LPAR1, NFKB2, SLC6A6, SMARCD1, NR4A2, CHD9, ABAT, JUND, PTGS2, CAMSAP2, PGD, APBB2, CTSZ, SAFB, ALDH3A2

Decreased expression (97):
- SIRT7 (sirtuin 7)
- AP1G2 (adaptor related protein complex 1 subunit gamma 2)
- TMED3 (transmembrane p24 trafficking protein 3)
- ZNF593 (zinc finger protein 593)
- C1orf21 (chromosome 1 open reading frame 21)
- STEEP1 (STING1 ER exit protein 1)
- ROGDI (rogdi atypical leucine zipper)
- MFSD11 (major facilitator superfamily domain containing 11)
- RHOBTB2 (Rho related BTB domain containing 2)
- PTP4A3 (protein tyrosine phosphatase 4A3)
- ARHGEF3 (Rho guanine nucleotide exchange factor 3)
- SLITRK5 (SLIT and NTRK like family member 5)
- TSPAN32 (tetraspanin 32)
- CBY1 (chibby 1, beta catenin antagonist)
- GSTM2 (glutathione S-transferase mu 2)
- WDR46 (WD repeat domain 46)
- CEBPE (CCAAT enhancer binding protein epsilon)
- THBS3 (thrombospondin 3)
- SLPI (secretory leukocyte peptidase inhibitor)
- ABCC4 (ATP binding cassette subfamily C member 4 (PEL blood group))
- DPY19L2P2 (DPY19L2 pseudogene 2)
- RFTN1 (raftlin, lipid raft linker 1)
- CBX7 (chromobox 7)
- PHKG2 (phosphorylase kinase catalytic subunit gamma 2)
- NKRF (NFKB repressing factor)
- NFE2 (nuclear factor, erythroid 2)
- FUCA1 (alpha-L-fucosidase 1)
- IRF8 (interferon regulatory factor 8)
- CINP (cyclin dependent kinase 2 interacting protein)
- EXOC3 (exocyst complex component 3)
- DYNC2H1 (dynein cytoplasmic 2 heavy chain 1)
- TIPARP (TCDD inducible poly(ADP-ribose) polymerase)
- DDX43 (DEAD-box helicase 43)
- GFI1 (growth factor independent 1 transcriptional repressor)
- ATP6V0E2 (ATPase H+ transporting V0 subunit e2)
- SLC15A3 (solute carrier family 15 member 3)
- DACH1 (dachshund family transcription factor 1)
- APOLD1 (apolipoprotein L domain containing 1)
- FHIT (fragile histidine triad diadenosine triphosphatase)
- SLC25A15 (solute carrier family 25 member 15)
- ATG2B (autophagy related 2B)
- ASB13 (ankyrin repeat and SOCS box containing 13)
- MYL5 (myosin light chain 5)
- TGFBRAP1 (transforming growth factor beta receptor associated protein 1)
- GALT (galactose-1-phosphate uridylyltransferase)
- IL24 (interleukin 24)
- GNA12 (G protein subunit alpha 12)
- GALNT6 (polypeptide N-acetylgalactosaminyltransferase 6)
- LIG4 (DNA ligase 4)
- DGLUCY (D-glutamate cyclase)
- RCBTB2 (RCC1 and BTB domain containing protein 2)
- ZHX2 (zinc fingers and homeoboxes 2)
- ZNF551 (zinc finger protein 551)
- PJA1 (praja ring finger ubiquitin ligase 1)
- OSGEPL1 (O-sialoglycoprotein endopeptidase like 1)
- LIMD2 (LIM domain containing 2)
- SLC25A1 (solute carrier family 25 member 1)
- B4GALT2 (beta-1,4-galactosyltransferase 2)
- TGM5 (transglutaminase 5)
- DLEU1 (deleted in lymphocytic leukemia 1)
- STK25 (serine/threonine kinase 25)
- TSPOAP1 (TSPO associated protein 1)
- IFT81 (intraflagellar transport 81)
- LRPAP1 (LDL receptor related protein associated protein 1)
- PCID2 (PCI domain containing 2)
- BAHD1 (bromo adjacent homology domain containing 1)
- TERT (telomerase reverse transcriptase)
- ZNF623 (zinc finger protein 623)
- CCDC69 (coiled-coil domain containing 69)
- POLM (DNA polymerase mu)
- RPUSD2 (RNA pseudouridine synthase domain containing 2)
- NR1D2 (nuclear receptor subfamily 1 group D member 2)
- BPI (bactericidal permeability increasing protein)
- RNF122 (ring finger protein 122)
- WDR3 (WD repeat domain 3)
- MGRN1 (mahogunin ring finger 1)
- ITGB7 (integrin subunit beta 7)
- FPGS (folylpolyglutamate synthase)
- COL15A1 (collagen type XV alpha 1 chain)
- RPP40 (ribonuclease P/MRP subunit p40)
- PIM2 (Pim-2 proto-oncogene, serine/threonine kinase)
- METTL2B (methyltransferase 2B, tRNA N3-cytidine)
- PIAS3 (protein inhibitor of activated STAT 3)
- SPINK2 (serine peptidase inhibitor Kazal type 2)
- DEF6 (DEF6 guanine nucleotide exchange factor)
- MRPS34 (mitochondrial ribosomal protein S34)
- MCM3AP-AS1 (MCM3AP antisense RNA 1)
- KIAA0930 (KIAA0930)
- MYC (MYC proto-oncogene, bHLH transcription factor)
- LHFPL6 (LHFPL tetraspan subfamily member 6)
- DYRK3 (dual specificity tyrosine phosphorylation regulated kinase 3)
- RRS1 (regulator of ribosome synthesis 1)
- CORO2A (coronin 2A)
- ADORA3 (adenosine A3 receptor)
- ZDHHC24 (zDHHC palmitoyltransferase 24)
- RHBDF2 (rhomboid 5 homolog 2)
- POP1 (POP1 ribonuclease P/MRP subunit)
